Organism: Homo sapiens
Source: Harmonizome dataset LINCS L1000 CMAP CRISPR Knockout Consensus Signatures
Set type: gene perturbation
Association: gene-gene associations by differential expression of gene A following perturbation of gene B
Measurement: gene expression by L1000 assay

Increased expression (248):
MMP12, XPO7, SRGN, CHAC1, BPHL, EIF1AY, DAXX, RPS4Y1, CST7, KDM5D, CXCL8, BBOX1, SLC1A1, S100A7, ZNF395, WDR7, CSRP2, GRB7, S100A9, ALDH5A1, CXCL1, CRELD2, LCP1, AQP3, CHIC2,
CALB1, TUBB2A, LAMP3, CCL18, MAP7, TARP, SLAMF7, ADO, NQO2, SLA, SERPINB3, SERPINB6, SIK1, NUDT4, BPGM, DDX11, PRF1, HLA-DRA, EIF2S3, LCN2, PPBP, TAPBP, PTPRZ1, DEGS1, SERPINI1,
WFDC1, OPTN, CYTIP, STOM, STAT3, PCCB, HAL, LEPROTL1, NKG7, SERPINB4, SEL1L3, TACSTD2, AQP9, SLC2A5, FCGR3B, LTBP1, HLA-DQA1, VIM, S100A8, IL1B, IL7R, DDX3Y, ARG1, ECI2, KRT1,
NVL, IFITM1, ACOT7, IL1RN, YPEL5, MNAT1, MFAP3L, FBXO28, ALOX5AP, CD27, DDAH2, PLA2G7, BAMBI, CD8A, CLNS1A, PRRG1, ASB13, MRS2, SAMHD1, KCNJ15, DIP2C, RGCC, PPP3CA, AMACR, RARRES1,
MICAL2, TAL1, ARPP19, CCL5, PODXL, PTGES, TPST2, CNIH4, ST13, SLCO4C1, WNK1, TNFSF14, GGCT, FAR2, SOSTDC1, CTSW, DEFB1, GLYAT, SLC27A2, SPRR2B, GZMA, ZIC1, GREM1, CBR4, PDHX,
CD81, PITPNC1, ZBTB18, CDYL, TNFSF10, GPM6A, ABI1, SMARCD2, PPP2R2A, PDE4D, DCUN1D1, AKAP8, RCAN1, SPOCK2, ABCC4, SLC2A3, ELF3, CYP4B1, CD2, ARHGEF10, ABCA1, TNKS, BCL2A1, CYFIP2, CCDC6,
LAPTM5, CD52, SLC22A4, VNN1, SSR1, PCGF2, HSPA13, ACP3, KCNN2, ITK, KLRB1, MAP2K6, PDE4B, CFB, ELP3, KRT13, THEMIS2, SLC4A1, RBM8A, TPP1, UBXN7, RNF5, VWA5A, DHTKD1, PIM1,
DNAJB9, FOXC1, S100A12, GZMH, PSAT1, CD163, ADAMTS1, DNPH1, DEFB4A, RHCG, HCK, GLO1, SEMA3B, SCGB1A1, NIPSNAP1, KLRK1, LXN, KAT7, SIGIRR, AHNAK2, MMUT, CNPY3, PI3, SHROOM2, FAM30A,
MKLN1, TYRP1, FGGY, LSM5, HS2ST1, PLCG2, PCBD1, MAP3K5, KBTBD11, CLCN3, SLC22A5, BIN2, KDSR, CTBP2, GIMAP4, GPR137B, MBOAT7, PITRM1, GDI2, DAB2, ADM, HSP90B2P, RAPGEF2, TMCC2, PLAT,
ECM1, LOX, SIRT5, IL2RB, LST1, STC1, USP9Y, ABHD17B, FOSL2, FCMR, PGM3, FOXO1, AMMECR1, DHRS9, KLK13, SLC7A11, FYB1, LORICRIN, GMNN, MVP, UPK1B, TMPRSS11D, HCP5

Decreased expression (249):
PEG3 DHRS2 DLK1 SSBP2 AKR1B10 ID1 IGFBP5 ALB SPRED2 CPE KRT19 AMIGO2 MGP SERPINA1 SCG5 LYN CCND1 THBS4 MMP7 SFRP1 MT1E ENC1 PLK2 OGN XIC
NEAT1 C7 CILP RHOBTB3 TGFBI PEG10 ISL1 ALDH1A1 SOBP POLR2D SNAI2 KRT7 FXYD6 KRT18 CDC20 ID3 AKR1C1 KRT8 SPARCL1 S100P NPTX2 TSPAN5 PTGIS AKR1C2 FHL1
S100A4 COMP AGR2 GNA11 EFNB2 TPSAB1 PDGFD MFAP5 DYNLL1 HSD17B2 PTPRN2 ARID4A TMT1A CAV1 AKR1C3 TSPAN7 LMO3 HMGCS2 CST3 COL14A1 TYMS BEX1 RRAGA KRT23 SFRP4
PLPP3 GAREM1 CTSE SLIT2 NR2F2 ABCC3 RUFY3 XYLT1 AZGP1 GAS1 APOA1 SCGB1D2 PCDH17 MEIS2 DEPTOR HHEX TLE4 FIS1 LGALS3BP APOD MLXIP LDB2 EIF5A ISLR PRSS3
H1-0 SCGB2A1 LAMP5 GPX2 CEACAM6 ANXA10 SERPINF1 JAM3 APOB ADH1B ORM1 MPPED2 SLC38A1 ISG15 AMBP CDC42EP3 APOH F3 DNAJA3 MAGED1 PLVAP REV3L NID2 ANXA5 GABRP
EPHX1 CRABP2 LMNA DGKD AEBP1 PLIN2 REEP1 CYTH1 SLC24A3 ABAT PON3 ALDH3A1 S100A2 UGT2B28 SYT1 RXYLT1 TFF2 KANK2 PPARG OLFML3 LPAR6 SCGB2A2 RGS5 COL4A3 DKK1
MEN1 MSANTD2 IFI44 TIMP3 PAN2 TRIB2 CCL19 LAMA4 SFN GPX3 GLS MFAP4 NBEA SNAP25 LYZ U2AF1 BST2 EFHD2 NOVA1 SQLE IGF1 LHFPL2 APOA2 TWIST1 AREG
PLPP1 MOXD1 MIR22HG GKN1 PHLDA1 MN1 PLXND1 CADPS2 IL1R1 IGFBP4 COL16A1 COL9A3 CPB1 KLF2 ARL14 IFI44L HAND2-AS1 ALDH1A2 PLXNA2 TIMP1 PAFAH1B1 SEMA3C TAX1BP3 RGS16 SPINK1
H1-10 CCDC88A MTMR11 COL10A1 NFASC ELOVL2 PDE8B IQGAP2 PRKCZ LGALS13 SERPINA5 CHMP2A SRSF7 EMILIN1 C3 IRAK1 CLDN10 IRS1 EOLA2 GCNT3 EEF1A2 EMP1 LEF1 CHKA TBC1D9B
MPRIP SIDT2 ISYNA1 IER5 EMP3 OSR2 GLIPR1 INSR PTK2B DIO2 CADM1 CD40 KCNK3 H1-2 EGR1 ADGRL2 RASA4 AKAP12 SCGN ATP5MG MYBPC1 PTN EREG CD320

Gene set: F10
coagulation factor X. This gene encodes the vitamin K-dependent coagulation factor X of the blood coagulation cascade. This factor undergoes multiple processing steps before its preproprotein is converted to a mature two-chain form by the excision of the tripeptide RKR. Two chains of the factor are held together by 1 or more disulfide bonds; the light chain contains 2 EGF-like domains, while the heavy chain contains the catalytic domain which is structurally homologous to those of the other hemostatic serine proteases. The mature factor is activated by the cleavage of the activation peptide by factor IXa (in the intrisic pathway), or by factor VIIa (in the extrinsic pathway). The activated factor then converts prothrombin to thrombin in the presence of factor Va, Ca+2, and phospholipid during blood clotting. Mutations of this gene result in factor X deficiency, a hemorrhagic condition of variable severity. [provided by RefSeq, Jul 2008] (NCBI Entrez Gene Database, 2159)
Link: https://ncbi.nlm.nih.gov/gene/2159
